Organism: Homo sapiens
Source: Enrichr library RummaGEO DrugPerturbations 2025
Set type: genes differentially expressed after treatment with a drug or compound
Resource: https://rummageo.com/

Up-regulated or higher (331):
ABCC5, ABLIM1, ACAA2, ACOD1, ACSF2, ACTG1, ADCY8, ADIRF, AJUBA, ALDH2, ALDH7A1, AMY2B, ANKRD29, ANO9, ANP32E, ANTXR1, APBB1, APH1A, ARAP3, AREG, ARHGAP31, ARHGEF19, ARMCX4, ASAP2, ASPH,
ATP1B1, ATP6AP2, ATRAID, AUNIP, B4GALNT1, BAMBI, BCAP31, BEX2, BMERB1, BTBD6, C3orf70, CAMK2N1, CBX2, CCDC169-SOHLH2, CCDC74B, CCT3, CD99L2, CDON, CEP85, CFL2, CGRRF1, CHPT1, CHRDL1, CHST14, CHST15,
CHST2, CKMT1A, CKS1B, CLCNKA, CLDN7, CORO2A, CRIM1, DDIT4, DDOST, DENND2B, DHX36, DMBX1, DNAJC6, DOK4, DTX3, DUSP12, DUSP9, EFHD2, EFNB1, ELF3, ELOVL4, ENO2, EPB41L2, EPHB3, ERI3,
ERMP1, ERO1B, ETF1, ETHE1, EXTL3, F8, FBXO38, FCGRT, FCHSD2, FIGNL1, FN1, FRMPD3, FUCA2, FUNDC2, FYN, GABRA5, GABRE, GAGE12F, GALNT15, GANAB, GASK1B, GHDC, GJD3, GLDC, GNAL,
GOLT1A, GRB10, GRHL1, GRIN2C, GSTM3, GSTT2B, HADHA, HAUS4, HDAC1, HMGCS2, HPSE, HS6ST2, HTRA1, IAH1, IFIT5, IGFBP5, IL13RA1, INAVA, INPP5B, INPP5J, IQCB1, IRF2BP2, ITGB1BP1, ITPRID2, IVNS1ABP,
JAZF1, KCNK1, KCNQ1, KHK, KIF16B, KLF13, KLF5, KLHL1, KRTCAP2, KRTCAP3, LAPTM4B, LGALS8, LHX4, LIN7A, LMAN2L, LMO4, LONRF3, LPCAT4, LPL, LRP8, LRRC31, LRRC8D, LSM11, LTBP1, LYSMD1,
MAFG, MAGEA10, MAGEA12, MAGEA6, MAGEA9B, MAGED2, MARK1, MAT2A, MATCAP2, MCC, MECOM, METTL3, MFSD6L, MICOS10, MMP12, MMS22L, MRAS, MRC2, MRPL18, MTHFD1L, MTHFD2, MYCBP, NAB1, NBPF15, NDUFA1,
NECTIN3, NENF, NFASC, NFRKB, NIPSNAP3A, NLGN1, NMD3, NME2, NPC1, NRSN2, NT5C3B, NUDT11, NXT1, OAF, OCA2, P2RX5, P3H3, P4HA2, PARK7, PAX1, PAX7, PCK2, PDIA6, PDZD4, PEG10,
PELI2, PGK1, PGM1, PHF10, PHF19, PIR, PLAAT1, PLAAT3, PLCB1, PLCH1, PLIN4, PLS3, PNMA3, POLA2, PORCN, PRAC1, PRDM13, PRDX1, PRDX5, PRKAA2, PRTFDC1, PRX, RAB39B, RAD54L, RAP2B,
REEP1, RHOB, RIMS1, RNASEH2B, RND3, RNF103-CHMP3, RPIA, RPL15, RPL22, RPN2, RPP25, RPS12, RPS20, RPS29, RSRP1, RTN4RL1, S100A13, S100P, SAGE1, SDC1, SELENON, SEPHS1, SF3B4, SGPL1, SH3BGRL3,
SH3PXD2A, SH3YL1, SIPA1L2, SLC10A3, SLC18B1, SLC1A4, SLC22A15, SLC25A15, SLC25A36, SLC35D1, SLC39A14, SLC4A8, SLFN13, SMARCA1, SMOC2, SNRNP200, SNX10, SNX17, SORL1, SPART, SPIN4, ST6GALNAC4, STAC, STAT5B, STBD1,
STK26, STMN1, STXBP5, STXBP5L, SUCLG1, SUPT7L, SUV39H1, SYT13, SYT4, TAF1, TAFAZZIN, TARBP1, TCEA2, TCP1, TENM2, TENT5A, TEX15, TEX261, TFDP1, TFF1, TFR2, TGOLN2, THNSL2, THRA, TIMP3,
TMED7-TICAM2, TMEM38B, TMOD2, TMSB15C, TNFAIP2, TNFRSF10D, TP53, TRAF3IP2, TRIB2, TRIB3, TRMT61B, TSC22D3, TUBE1, UBE2Q2, UBL4A, UGT2B15, ULK2, UQCRH, USP11, UXT, VAMP8, WASF1, WLS, WNT5A, YBX2,
ZBTB33, ZDHHC23, ZNF232, ZNF496, ZNF514, ZNF703

Down-regulated or lower (1431):
AADAT, AAK1, AARS2, AASS, ABAT, ABCC1, ABCC4, ABCF1, ABHD2, ACACA, ACADSB, ACKR3, ACLY, ACO2, ACOX1, ACP3, ACSL1, ACSL3, ACSS1, ACTR3, ADA2, ADAM2, ADAM9, ADAMTS1, ADARB1,
ADAT1, ADCY6, ADGRG1, ADGRG6, ADH1C, ADRA2A, ADRB2, AEBP2, AFF1, AFF3, AFF4, AFG2A, AGFG2, AGMO, AGPAT3, AHNAK, AIDA, AKAP17A, AKAP8, AKAP8L, AKT2, ALDH1A3, ALDH5A1, ALDH6A1, ALDOC,
ALG1, ALG2, ALKBH3, ALOX15, ALPK1, ALPK3, AMACR, AMDHD2, ANAPC7, ANK3, ANKH, ANKRD13A, ANKRD17, ANKRD52, ANO7, AP1AR, AP1B1, AP1G1, AP1S1, AP2A1, APLP2, APOBEC3F, APOL2, AQP3, ARCN1,
ARF3, ARF6, ARFGAP3, ARFGEF1, ARFGEF3, ARG2, ARHGAP1, ARHGAP10, ARHGAP17, ARHGAP26, ARHGAP6, ARHGEF12, ARHGEF26, ARHGEF37, ARID2, ARID5B, ARIH1, ARLN, ARRDC1, ASAH1, ASMTL, ASPG, ASPHD1, ASRGL1, ATF5,
ATF7IP, ATG13, ATG2B, ATMIN, ATOSA, ATP11B, ATP13A1, ATP2A2, ATP5PF, ATP6V0D1, ATP9B, AUH, AZGP1, BAG2, BAIAP2, BANK1, BAZ2A, BBS4, BCAP29, BCCIP, BCL2L1, BCL2L13, BCL6, BCR, BDH1,
BDP1, BHLHA15, BICD1, BICD2, BLOC1S6, BLTP1, BLTP3B, BMP6, BMPR1B, BMPR2, BMS1, BOLA2B, BPTF, BRD1, BRD2, BRDT, BROX, BRPF3, BRWD1, BTAF1, BTBD9, C11orf71, C11orf98, C19orf53, C1orf116,
C1orf21, C6orf132, C6orf89, C8orf82, CA12, CAAP1, CAB39L, CADM1, CADM2, CALD1, CALM3, CALN1, CAMKK2, CANT1, CAPNS1, CAPRIN1, CASP8, CBR1, CBR4, CC2D2A, CCDC124, CCDC134, CCDC47, CCDC6, CCDC85C,
CCND1, CCNF, CCNG2, CCNI, CD163L1, CD2AP, CDC5L, CDCP1, CDK19, CDK2AP1, CDK5RAP2, CDK6, CDYL2, CEBPD, CELSR1, CENPE, CENPN, CEP290, CEP83, CEP89, CERS4, CERS6, CERT1, CES2, CES4A,
CFAP263, CFAP69, CFAP97, CFDP1, CFLAR, CHD7, CHD9, CHDH, CHMP1B, CHMP2B, CHORDC1, CHRNA2, CIAO3, CIPC, CIRBP, CISD2, CKB, CLASP1, CLCN3, CLCN4, CLDN12, CLDN15, CLDN8, CLEC11A, CLEC7A,
CLIP1, CLN8, CLNS1A, CLPB, CLSTN1, CMAS, CMTM4, CNDP2, CNNM1, CNOT1, CNOT2, COASY, COBLL1, COG3, COG8, COL12A1, COL3A1, COL4A5, COL4A6, COL6A1, COQ4, COQ5, COQ7, COQ9, COX18,
CPEB4, CPLANE1, CREB3L4, CRIP2, CRYBG1, CS, CSNK1G3, CSPP1, CSTB, CTBS, CTCF, CTNNA1, CTSB, CTSO, CUL4A, CUL4B, CXADR, CYB5D1, CYP11A1, CYP2U1, CYP4V2, CYSLTR1, CYTH1, DAAM1, DAPK3,
DBI, DBT, DCAF16, DCAF6, DCTD, DCTN5, DDTL, DDX3Y, DDX6, DDX60, DDX60L, DEF6, DEFB132, DEPDC1, DESI2, DGCR2, DGKH, DGLUCY, DHCR24, DHFR2, DHRS2, DHRS7, DHTKD1, DHX29, DHX38,
DICER1, DIMT1, DIP2A, DIP2B, DMD, DNAH8, DNAJA2, DNAJA3, DNAJB14, DNAJC1, DNAJC4, DNASE1, DNASE1L3, DNASE2B, DNM1L, DNM2, DOLK, DOP1B, DOT1L, DPP4, DRC9, DSG2, DSPP, DST, DTWD2,
DUSP16, DYNC1LI2, DYNLL2, DYRK1A, DYRK1B, EARS2, EBAG9, ECI2, ECPAS, ECSIT, EEA1, EEF2K, EEF2KMT, EFCAB12, EFNA5, EFS, EGF, EHF, EHHADH, EHMT1, EID1, EIF1AY, EIF4B, EIF4E, EIF4E2,
EIF4EBP2, EIF4G2, ELF5, ELK4, ELL, ELL2, ELMOD2, ELOVL5, ELOVL7, EME2, EMP2, EMSY, ENDOD1, EP300, EPB41L4B, EPHA3, EPHA6, EPHX2, EPM2AIP1, EPPK1, EPS15, EPS15L1, EPSTI1, ERBB3, ERBIN,
ERCC4, ERGIC1, ERGIC2, ERP44, ERVK3-1, ESCO1, ESRP2, ESYT1, ETFRF1, ETV7, EXOC4, EXOC7, EXOSC6, EXPH5, FAHD1, FAM111A, FAM120A, FAM135A, FAM13A, FAM174B, FAM193A, FAM216A, FAM221A, FAM234A, FAM237B,
FAM241A, FAM32A, FAM50B, FAM53C, FAM8A1, FARP2, FARSA, FAT1, FBL, FBXL17, FBXL18, FBXL20, FBXO7, FBXW8, FDFT1, FEM1C, FEV, FGD4, FGF5, FGFR3, FGFRL1, FHDC1, FHIP1A, FIGN, FKBP11,
FKBP15, FKBP4, FKBP5, FLCN, FLG2, FLNB, FNDC3A, FNIP1, FOLH1, FOXD1, FOXG1, FOXK1, FOXN3, FOXP1, FRG1, FRK, FRY, FRYL, FSBP, FXR2, FYCO1, FYRD1, FZR1, G3BP2, GAGE13,
GALK2, GALNT15, GARRE1, GATC, GATD3, GCN1, GCNT2, GDF11, GFOD2, GFPT1, GGCT, GGNBP2, GGT1, GHR, GIMAP1, GLMP, GLYATL1, GNAQ, GNMT, GNPDA1, GOLGA3, GOLM2, GOLPH3, GOT2, GP6,
GPC6, GPD1L, GPD2, GPR158, GPRIN2, GREB1, GRHL2, GRHL3, GRID1, GSE1, GSPT1, GSR, GSTCD, GSTT1, GTF2H2C, GTF3C1, GTPBP1, GTSE1, GUCD1, GUCY1A1, GUCY1B1, GULP1, H1-0, H1-2, H1-5,
H2AC11, H2AC25, H2AC6, H2AJ, H2BC11, H2BC12, H2BC15, H2BC21, H2BC26, H2BC4, H2BC5, H3-7, H3C7, H4C15, HAGH, HAPSTR1, HCN2, HDIP1, HECTD4, HELZ, HERC3, HERC6, HES4, HEXIM1, HIP1R,
HIVEP1, HLA-B, HMG20B, HMGCR, HMGXB3, HNRNPA1, HNRNPCL1, HNRNPM, HOATZ, HOGA1, HOMER2, HOOK3, HOXB13, HOXC6, HPS4, HSD17B12, HSD17B4, HSD3B7, HSF4, HTN1, IAPP, IDH1, IFIH1, IFITM2, IFT46,
IGF1R, IGF2R, IL23R, IL6ST, ILF3, INPP4B, INTS12, INTS13, IQGAP2, IRGQ, ISYNA1, ITSN1, IVD, IYD, JAG1, JMJD1C, JMY, JPT1, JPT2, JSRP1, KARS1, KAT6A, KCND3, KCNMA1, KCNN2,
KCTD12, KCTD5, KDM1B, KDM4B, KDM5D, KIAA0586, KIAA1328, KIAA1671, KIF21A, KIF5C, KIFC1, KLF6, KLF7, KLHL36, KLHL38, KLHL42, KLK2, KLKB1, KMT2C, KMT5A, KNSTRN, KRABD5, KRT18, KRT8, KRTAP11-1,
LACTB2, LAMA1, LAMA4, LAMC1, LARGE2, LARP1B, LARP4, LARP4B, LARP7, LARS2, LDHB, LDHD, LDLR, LETM1, LIMA1, LIMS1, LITAF, LMAN1, LMBR1, LNX2, LOC112694756, LONP2, LONRF1, LONRF2, LPAR3,
LPCAT3, LPP, LPXN, LRBA, LRCH3, LRIG1, LRP12, LRRC9, LRRFIP2, LSM14A, LSM6, LTN1, LUC7L, LUZP1, LUZP2, MACROH2A1, MAF, MALL, MALT1, MAML3, MANBA, MANSC1, MAOA, MAP1B, MAPK13,
MAPK6, MAPK8IP2, MAPKAPK5, MARF1, MARK2, MARK3, MARVELD1, MARVELD3, MBNL1, MBNL2, MBOAT2, MBOAT7, MBTPS1, MCAT, MCCC1, MCCC2, MCF2L2, MCM3AP, MCTP2, MCU, MDM2, MEA1, METAP1, METAP1D, METTL2B,
MFSD12, MGRN1, MICA, MICAL1, MICALL2, MIDEAS, MIMS2, MINDY1, MIURF, MLEC, MLF2, MLLT1, MLPH, MLXIP, MMAA, MMAB, MMACHC, MMP1, MMP16, MMP24OS, MMS19, MOB3A, MOG, MON2, MPG,
MPHOSPH9, MPP2, MPV17L, MPZL2, MRPL30, MRPL32, MRPL43, MRPS18A, MRPS18B, MRPS27, MRPS35, MRPS9, MRTFB, MSRB1, MTDH, MTERF4, MTHFSD, MTMR2, MTMR9, MTRFR, MVD, MYADM, MYCBP2, MYDGF, MYH15,
MYL6, MYO10, MYO1B, MYO1E, MYO5C, MYO6, MYOF, NAA15, NAAA, NAALADL2, NACC2, NANS, NAP1L5, NAV3, NBEAL1, NBEAL2, NCAM2, NCOA3, NCOR1, NCR3LG1, NDE1, NDRG1, NDRG3, NDST1, NDUFB10,
NDUFV3, NEBL, NECAP1, NEDD4L, NEK1, NEK6, NETO1, NF2, NFAT5, NFIB, NFKB1, NFKBIA, NHERF2, NKX3-1, NLGN4Y, NLRP2, NOAZFP, NOC4L, NOCT, NOL7, NOP16, NOSIP, NOTCH2NLC, NPIPB13, NPIPB2,
NPIPB3, NPIPB5, NPM1, NPNT, NR3C2, NRIP1, NSMCE1, NSUN2, NT5DC3, NUP188, NUP62, NUP93, NUP98, NUSAP1, NXPH4, OAZ3, OBP2A, OGA, OLA1, OMA1, OPA3, OPRK1, OR2J2, OR4E2, OR4F17,
OR4K13, OR56A4, OR8H2, OSBP, OSBPL10, OSBPL8, OTUD4, OTUD6B, OTULINL, PA2G4, PACSIN2, PAG1, PAGE4, PAIP2, PAK1IP1, PALS1, PARG, PARP10, PARP4, PATE2, PBLD, PCDHB16, PCGF3, PCMTD1, PCSK5,
PCYT2, PDCD4, PDCD6IP, PDE10A, PDE7B, PDE9A, PDLIM5, PDP2, PDPK1, PDPR, PDS5B, PDXDC1, PDXK, PDZRN3, PEBP1, PEG3, PEPD, PEX10, PEX26, PFDN6, PGAM5, PGAP6, PGM2, PGM3, PGRMC2,
PHAF1, PHAX, PHF14, PHF3, PHKB, PI4KA, PICALM, PIEZO1, PIK3C2A, PIK3CB, PITPNB, PITPNM1, PITRM1, PKP1, PLA2G12A, PLA2G4F, PLBD2, PLCB4, PLCXD1, PLEK2, PLEKHA5, PLEKHB2, PLEKHH1, PLIN3, PLK2,
PLPP1, PLPP5, PLPP6, PMEPA1, PMPCA, PNPLA7, PNPO, POF1B, POLH, POLR3B, POLR3E, POT1, POTEF, POTEI, PPFIA2, PPFIBP1, PPFIBP2, PPHLN1, PPIL2, PPM1A, PPM1H, PPM1K, PPP1R10, PPP1R12A, PPP1R12C,
PPP1R14C, PPP1R36, PPP2R2D, PPP2R5D, PPP3CA, PPP3CC, PPP6R2, PPP6R3, PRAG1, PRDM15, PRDM4, PRKAA1, PRKACB, PRKAR1A, PRKAR2A, PRKCI, PRKD1, PRMT6, PROB1, PRP4K, PRPF31, PRR27, PRUNE2, PSD3, PSD4,
PSEN1, PSMD7, PSMD8, PSME3IP1, PTBP1, PTCD2, PTGR1, PTK6, PTPN11, PTPRG, PTPRM, PTPRS, PTRH2, PUM3, PURA, PVR, PXDN, PYM1, PYROXD2, QRFPR, QRICH1, RAB11A, RAB18, RAB21, RAB26,
RAB2A, RAB3B, RAB3D, RAB4A, RAB5A, RAB5B, RAB6C, RAB8A, RABEP1, RAD23B, RALGAPA1, RANBP1, RANBP10, RANBP2, RANBP3L, RANGAP1, RAP1B, RASEF, RASSF3, RBFOX2, RBM12, RBM15B, RBM19, RBM47, RCAN1,
RCC1L, RDH11, RDH13, REEP3, REPIN1, REPS2, REST, RETREG3, REX1BD, RFFL, RFX5, RGN, RGS2, RGS3, RHBDF1, RHOU, RHPN2, RNASE1, RNF10, RNF34, ROBO1, RPF1, RPH3AL, RPL14, RPL17-C18orf32,
RPL6, RPL7L1, RPS4Y1, RPS6KC1, RREB1, RRM1, RRP1B, RSL1D1, RSPRY1, RTL10, RTL6, RUNX2, RWDD2A, RWDD2B, RXYLT1, RYR2, S100A10, SACK1F, SAMD9, SAR1B, SASH1, SBNO1, SBNO2, SCAF11, SCAF4,
SCARB1, SCARB2, SCLT1, SDHA, SDR9C7, SEC11C, SEC23IP, SEC24B, SEC24D, SEC31A, SEC61A1, SEC62, SECISBP2L, SEL1L3, SELENOP, SEMA3C, SEPTIN11, SERBP1, SERINC5, SERPINB6, SETD6, SETD7, SETX, SFMBT2, SFTPA1,
SFTPA2, SFXN3, SGMS2, SGSH, SGSM3, SH2D4A, SH3D19, SHLD2, SHOC2, SHROOM2, SHROOM3, SKAP2, SKI, SKIC2, SLAIN1, SLC10A7, SLC11A2, SLC13A3, SLC15A2, SLC16A14, SLC22A3, SLC23A1, SLC25A16, SLC25A37, SLC25A4,
SLC25A45, SLC2A12, SLC30A4, SLC30A9, SLC35B2, SLC35F2, SLC35F5, SLC37A1, SLC38A4, SLC39A7, SLC39A8, SLC44A2, SLC44A4, SLC45A3, SLC6A4, SLC6A6, SLC7A8, SLC9A2, SMARCA2, SMARCC1, SMARCD2, SMARCE1, SMCHD1, SMCO3, SMIM10L1,
SMIM3, SMPD4, SNAP29, SNAPC2, SNAPC3, SND1, SNN, SNRNP35, SNRPA1, SNTB2, SNUPN, SNX1, SNX25, SOCS2, SON, SORBS2, SORD, SOWAHB, SOX4, SOX8, SP100, SPATS1, SPATS2, SPDEF, SPECC1L,
SPG7, SPMAP2, SPON2, SPRYD4, SRGAP1, SRMS, SRP68, SRPRA, SRSF9, SSR1, ST3GAL1, ST6GALNAC1, STAP2, STARD13, STAT2, STAT3, STAU1, STEAP1, STEAP1B, STEAP2, STK11, STK38, STK39, SUB1, SUCLG2,
SUDS3, SUFU, SUGP2, SULT1A1, SUOX, SURF4, SWAP70, SYAP1, SYBU, SYMPK, SYNJ1, SYNJ2BP, SYNRG, TAB3, TACC1, TACSTD2, TADA2B, TAF1C, TALDO1, TANC1, TAOK3, TAPBP, TAPBPL, TARS3, TBC1D1,
TBC1D14, TBC1D24, TBC1D30, TBC1D4, TBC1D9, TBCD, TBCK, TBK1, TBL1XR1, TBL1Y, TBX15, TCAF1, TCAIM, TCF12, TCF25, TCF7L2, TDP2, TENM1, TENT4B, TERF2IP, TEX13C, TEX2, TFAP2A, TFPI, TFPT,
TGM5, THBS1, THRB, THUMPD1, TIGD6, TIMM50, TJP1, TLCD1, TLK1, TM7SF2, TMA16, TMA7, TMBIM1, TMC4, TMEFF2, TMEM120B, TMEM129, TMEM131L, TMEM164, TMEM184A, TMEM184C, TMEM192, TMEM263, TMEM41B, TMEM45B,
TMEM63B, TMEM87B, TMOD3, TMPO, TMPRSS2, TMT1A, TMTC2, TNFAIP8, TNPO2, TNRC18, TNRC6A, TNRC6B, TNS2, TOLLIP, TOM1L2, TOP6BL, TOX4, TPD52, TPD52L1, TPM1, TRAFD1, TRAPPC10, TRAPPC11, TRIM14, TRIM26,
TRIM27, TRIM36, TRIM38, TRIM5, TRIM68, TRIP12, TRMU, TRPM2, TRPM4, TRPM8, TRPS1, TRRAP, TRUB2, TSPYL1, TSR1, TTC12, TTC21B, TTC3, TTC6, TTC8, TTLL12, TTLL3, TTR, TUBA3D, TUBGCP6,
TWF1, TWIST1, TXN2, TXNDC11, UAP1, UAP1L1, UBC, UBE2E2, UBE2G1, UBE2G2, UBE2L3, UBE2M, UBE3B, UBN1, UBN2, UBR2, UBR3, UFM1, UGT8, UNC5C, UQCRC2, UQCRFS1, UQCRHL, URB1, URI1,
USO1, USP15, USP21, USP22, USP25, USP32, USP47, USP53, USP7, USP8, USP9Y, UTRN, UTY, VARS1, VASN, VCY1B, VDAC1, VEZT, VGLL4, VMAC, VMP1, VPS13A, VPS13C, VPS33A, VPS35,
VPS37B, VPS41, VPS4A, VPS53, WASHC4, WDR62, WDR7, WDR72, WHAMM, WIPI2, WNK1, WSB2, WWP2, XPA, XPO6, YJEFN3, YTHDF1, YTHDF3, YWHAG, YY1, ZBED1, ZBTB10, ZBTB16, ZBTB38, ZC3H12A,
ZC3H7A, ZC3H7B, ZC3HAV1, ZCCHC2, ZCRB1, ZDHHC7, ZFAND3, ZFAND6, ZFAT, ZFHX3, ZFP36L1, ZFY, ZFYVE21, ZKSCAN1, ZMIZ1, ZMYND8, ZNF100, ZNF146, ZNF174, ZNF207, ZNF217, ZNF229, ZNF253, ZNF254, ZNF274,
ZNF300, ZNF316, ZNF317, ZNF320, ZNF33B, ZNF417, ZNF426, ZNF429, ZNF43, ZNF433, ZNF441, ZNF462, ZNF480, ZNF506, ZNF511, ZNF512, ZNF528, ZNF544, ZNF552, ZNF583, ZNF585B, ZNF586, ZNF587, ZNF587B, ZNF597,
ZNF605, ZNF608, ZNF610, ZNF616, ZNF652, ZNF66, ZNF667, ZNF675, ZNF677, ZNF70, ZNF708, ZNF714, ZNF718, ZNF724, ZNF726, ZNF737, ZNF738, ZNF746, ZNF766, ZNF768, ZNF778, ZNF791, ZNF793, ZNF814, ZNF827,
ZNF83, ZNF85, ZNF875, ZNF880, ZNF891, ZNF91

Set: GSE147876,GSE147877 2 V 3 ENZALUTAMIDE HUMAN
Study: GSE147876, GSE147877
